Gene list: RK-24466
Species: Homo sapiens
Database: Enrichr library Proteomics Drug Atlas 2023
Set type: proteins whose abundance changes after treatment with a compound
Resource: https://www.nature.com/articles/s41587-022-01539-0

Up-regulated or higher (147):
ABHD3 ABLIM3 ACSS2 ADAM19 ADM AGPAT4 AMOT AMOTL1 ARG2 ARL13B ATG4C B3GNT2 B4GALT3 BAIAP2 BCAR3 BMP8A CAPRIN2 CBLL1 CCHCR1 CDCP1 CLSTN3 COL14A1 COQ7 CRCP CTHRC1
CYBC1 CYP51A1 DGKD DMXL2 ENOX1 EXT1 F13A1 F2R FAM171B FAM20C FGG FOSB FOXC1 FUT8 FYN GDF15 GRB7 GTF2IRD1 H1-0 HAPLN3 HFM1 HSH2D IGFBP2 IKZF5 ITGA2
JUN KCNN4 LAMC2 LARP6 LETMD1 LOXL2 LRP10 LRRCC1 MCL1 MCM9 MISP3 MLH3 MLPH MT1E MT1F MT1X MT2A MYO10 MYZAP N4BP3 NDRG1 NEO1 NFE2L2 NIBAN1 NMNAT3
NOS1 NR4A1 NRP1 NT5E NTSR1 OASL PDLIM3 PEMT PGPEP1 PIK3CD PIP PITPNC1 PLAUR PLIN2 PPP1R26 PRAG1 PROSER3 PSIP1 PTPRD PTPRF PXN RASSF8 RBMXL2 RDH10 RNASE4
RREB1 SDR16C5 SEPSECS SERPINB8 SGCE SIL1 SKI SKIL SLC43A2 SLC67A1 SLFN5 SMIM19 SNTB1 SOX13 SPRED2 SSR3 ST6GAL1 STK35 STRIP2 TACSTD2 TFDP2 TFPI THSD4 TIMM22 TMBIM6
TNFRSF6B TRAF3 TRHDE TRIM8 TSPAN15 TUBAL3 UPP1 USP31 VAMP4 VHL YPEL5 ZFHX3 ZNF430 ZNF445 ZNF449 ZNF503 ZNF526 ZNF616 ZNF624 ZNF655 ZNF823 ZRSR2

Down-regulated or lower (146):
PMF1, GRTP1, CELSR3, TRIM62, ATP23, SYBU, PLA2G4A, CEP295, NFKBIB, SKA2, FAM174A, LZTR1, TMEM87B, ZNF761, DBI, YAP1, MED8, MYO15A, RILPL2, DNAH5, TGOLN2, ZNRD2, TBC1D16, LCP1, TSPYL2,
GINS4, GNG5, MCFD2, HPSE, NFYB, MSX2, TSC22D2, POLR2H, SLC35E1, HGH1, ZNF440, CHKB, S100A4, HLA-E, TOR1AIP2, SGTA, PAM, XPO6, TRIM3, PLK2, GID8, STEAP3, PIH1D1, PFDN5, ARHGDIB,
S100A2, UBQLN2, DXO, NFKBIE, DCTPP1, NDUFAF3, ELOB, POLK, SLC38A5, CCDC15, GRAMD2B, ALDH3B1, FAM241A, PAIP2, PTRHD1, TMC7, PLEKHA3, KIAA1210, POMP, GPN3, NDUFA3, AZGP1, NGFR, IP6K2, HSCB,
RHBDD2, ZFAT, RASAL1, GATC, EFCAB14, RARA, EMC10, KLHL15, GLRX, MDP1, KIAA0753, MYH4, SCD5, PIGH, PHLPP2, CALM2, COL11A1, DYNLRB1, SOX4, KCTD12, IFI30, NENF, MIEN1, PEX5, TTC1,
DNAAF2, SUSD1, RHOD, AXL, ZNF274, SULF2, COMMD8, CPD, C2CD4C, CTNNAL1, GEM, SKP1, CC2D2A, COX6B1, WASHC3, TMED5, TRAF3IP2, CPA4, NTHL1, CCN3, OTULINL, SLC39A3, KANK3, SYDE1, SP100,
ARHGEF26, MSLN, PRSS8, ATP5F1D, SBNO2, PRKX, PPP1R15B, PTMA, CFAP58, SLC6A6, SEMA6B, CCDC9B, SLC71A2, HYPK, NDOR1, ZNF121, SESN2, ABHD17A, SIRT7, ADGRV1, NAA20
